Organism: Homo sapiens
Source: Enrichr library LINCS L1000 Chem Pert
Set type: genes differentially expressed after treatment with a drug or compound
Resource: https://clue.io/

Up-regulated or higher (165):
ACKR3 H3C10 RARRES1 NEBL H2BC5 GLUL IDO1 ABCG2 KIF2C NHERF1 ST6GALNAC2 NEU1 GSN SCD S100A4 GAA C1RL ALDH1A1 BTG2 PIR WIPI1 RFX5 TRIM29 CRYAB MID1
GPR143 SCNN1A PROS1 TMT1A WDTC1 FBLN2 VAT1 ACTG2 ENSA PTN ADGRG1 ALDOC CRABP2 AKR1C2 SYNE2 CKB PIK3C2B FBLN1 ASPN PPL LBH QPRT GPNMB SH3BP5 EPHX1
SPINT1 DNASE2 AQP1 VWF ATP6AP1 PLCB1 TNS3 HSPB8 ATRX KRT19 SLC7A7 PRR15L WDR45 RRAGC CEACAM5 GRN MAGEA3 CFB RHOQ MXRA5 CD163 NEAT1 GATA3 AKR1C1 SCPEP1
PBX1 C1QB INSIG1 ABHD4 ENO2 LAMB2 HMOX1 SULT1A1 DDB2 TPP1 ADIRF ENPP4 PLBD1 AGR2 GULP1 TAP1 HSPA2 IFI27 MAN1A1 SQSTM1 ZNF91 KDM3A CXADR C1R PSAP
NMRK1 MUC1 PLAAT3 BHLHE41 CST1 MSMO1 CFD RARRES2 CCPG1 P4HTM ORAI3 KLHL24 KRT8 NUPR1 BLVRB TLE2 AKR1C3 FAM117A LAMA5 CDKN1A TP53I3 HMGN3 TRIM22 GUSBP3 MAGEA6
SLCO2A1 COLEC12 BTG1 DACH1 SORBS1 SPATA20 RGS1 STC1 SELENBP1 MYLK MSMB HMGCS1 EBP TSKU PLPP3 GSTZ1 VAMP1 BBS1 C1S HS1BP3 P2RX4 TSC22D3 TP53TG1 C14orf132 YPEL5
IFITM1 HBB DDAH2 CTSD RND3 CCNG2 SLC6A8 CLU SULF1 FTH1 SEL1L3 MNAT1 ERBB4 ANKMY2 SLC2A3

Down-regulated or lower (121):
- ABCE1 (ATP binding cassette subfamily E member 1)
- ADRB2 (adrenoceptor beta 2)
- ADSL (adenylosuccinate lyase)
- AGPAT5 (1-acylglycerol-3-phosphate O-acyltransferase 5)
- AMD1 (adenosylmethionine decarboxylase 1)
- AREG (amphiregulin)
- ARHGDIB (Rho GDP dissociation inhibitor beta)
- ASCC3 (activating signal cointegrator 1 complex subunit 3)
- ASPH (aspartate beta-hydroxylase)
- BOP1 (BOP1 ribosomal biogenesis factor)
- C1QBP (complement C1q binding protein)
- CCL20 (C-C motif chemokine ligand 20)
- CCNA2 (cyclin A2)
- CCT3 (chaperonin containing TCP1 subunit 3)
- CD320 (CD320 molecule)
- CDC25A (cell division cycle 25A)
- CDC6 (cell division cycle 6)
- CDCA4 (cell division cycle associated 4)
- CSE1L (chromosome segregation 1 like)
- CTPS1 (CTP synthase 1)
- CXCL1 (C-X-C motif chemokine ligand 1)
- CXCL8 (C-X-C motif chemokine ligand 8)
- DDX21 (DExD-box helicase 21)
- DKC1 (dyskerin pseudouridine synthase 1)
- DLK1 (delta like non-canonical Notch ligand 1)
- DPH2 (diphthamide biosynthesis 2)
- DUSP4 (dual specificity phosphatase 4)
- DUSP6 (dual specificity phosphatase 6)
- EIF4EBP1 (eukaryotic translation initiation factor 4E binding protein 1)
- EIF5A (eukaryotic translation initiation factor 5A)
- ELP1 (elongator acetyltransferase complex subunit 1)
- EMG1 (EMG1 N1-specific pseudouridine methyltransferase)
- EMP1 (epithelial membrane protein 1)
- ENC1 (ectodermal-neural cortex 1)
- ENO1 (enolase 1)
- EREG (epiregulin)
- F3 (coagulation factor III, tissue factor)
- FAM216A (family with sequence similarity 216 member A)
- FBL (fibrillarin rRNA 2'-O-methyltransferase)
- FOSL1 (FOS like 1, AP-1 transcription factor subunit)
- FSCN1 (fascin actin-bundling protein 1)
- FST (follistatin)
- GART (phosphoribosylglycinamide formyltransferase, phosphoribosylglycinamide synthetase, phosphoribosylaminoimidazole synthetase)
- GLIPR1 (GLI pathogenesis related 1)
- GRPEL1 (GrpE like 1, mitochondrial)
- GTPBP4 (GTP binding protein 4)
- HBEGF (heparin binding EGF like growth factor)
- HMGA2 (high mobility group AT-hook 2)
- HOPX (HOP homeobox)
- HPRT1 (hypoxanthine phosphoribosyltransferase 1)
- HSPD1 (heat shock protein family D (Hsp60) member 1)
- IARS1 (isoleucyl-tRNA synthetase 1)
- IFRD2 (interferon related developmental regulator 2)
- IL1RAP (interleukin 1 receptor accessory protein)
- IPO5 (importin 5)
- ITGA6 (integrin subunit alpha 6)
- KRT6B (keratin 6B)
- LYPLA1 (lysophospholipase 1)
- MAK16 (MAK16 homolog)
- MAMLD1 (mastermind like domain containing 1)
- MCM3 (minichromosome maintenance complex component 3)
- MCM4 (minichromosome maintenance complex component 4)
- MEG3 (maternally expressed 3)
- MGLL (monoglyceride lipase)
- MRPL15 (mitochondrial ribosomal protein L15)
- MRTO4 (MRT4 homolog, ribosome maturation factor)
- MYBPC1 (myosin binding protein C1)
- MYC (MYC proto-oncogene, bHLH transcription factor)
- MYCBP (MYC binding protein)
- NAV3 (neuron navigator 3)
- NETO2 (neuropilin and tolloid like 2)
- NME1 (NME/NM23 nucleoside diphosphate kinase 1)
- NOLC1 (nucleolar and coiled-body phosphoprotein 1)
- NOP16 (NOP16 nucleolar protein)
- NOP56 (NOP56 ribonucleoprotein)
- NPM1 (nucleophosmin 1)
- NPM3 (nucleophosmin/nucleoplasmin 3)
- NPY (neuropeptide Y)
- NUP98 (nucleoporin 98 and 96 precursor)
- PAICS (phosphoribosylaminoimidazole carboxylase and phosphoribosylaminoimidazolesuccinocarboxamide synthase)
- PDSS1 (decaprenyl diphosphate synthase subunit 1)
- PFAS (phosphoribosylformylglycinamidine synthase)
- PHLDA1 (pleckstrin homology like domain family A member 1)
- PHLDA2 (pleckstrin homology like domain family A member 2)
- PLAT (plasminogen activator, tissue type)
- POLE2 (DNA polymerase epsilon 2, accessory subunit)
- POLR1G (RNA polymerase I subunit G)
- PPIF (peptidylprolyl isomerase F)
- PRMT1 (protein arginine methyltransferase 1)
- PRSS2 (serine protease 2)
- PSMG1 (proteasome assembly chaperone 1)
- PTX3 (pentraxin 3)
- PUM3 (pumilio RNA binding family member 3)
- PUS7 (pseudouridine synthase 7)
- RANBP1 (RAN binding protein 1)
- RFC2 (replication factor C subunit 2)
- RRM2 (ribonucleotide reductase regulatory subunit M2)
- RRS1 (regulator of ribosome synthesis 1)
- SACS (sacsin molecular chaperone)
- SEH1L (SEH1 like nucleoporin)
- SERPINE2 (serpin family E member 2)
- SLC25A32 (solute carrier family 25 member 32)
- SLC43A3 (solute carrier family 43 member 3)
- SPRY2 (sprouty RTK signaling antagonist 2)
- SRM (spermidine synthase)
- SRP72 (signal recognition particle 72)
- SRSF7 (serine and arginine rich splicing factor 7)
- SYNCRIP (synaptotagmin binding cytoplasmic RNA interacting protein)
- TFB2M (transcription factor B2, mitochondrial)
- TGFBR2 (transforming growth factor beta receptor 2)
- THBS1 (thrombospondin 1)
- TIMM13 (translocase of inner mitochondrial membrane 13)
- TMEM123 (transmembrane protein 123)
- TMEM158 (transmembrane protein 158)
- TNC (tenascin C)
- TRIB2 (tribbles pseudokinase 2)
- TSR1 (TSR1 ribosome maturation factor)
- UAP1 (UDP-N-acetylglucosamine pyrophosphorylase 1)
- UPP1 (uridine phosphorylase 1)
- YRDC (yrdC N6-threonylcarbamoyltransferase domain containing)
- YWHAB (tyrosine 3-monooxygenase/tryptophan 5-monooxygenase activation protein beta)

Set: LJP005 MCF10A 24H-pelitinib-10
